DHRS1
Homo sapiens, CM4AI KOLF21J CRISPRi Gene Perturbation Atlas, Harmonizome

Up-regulated genes (316):
ABCA4, ABCG8, ACSL1, ACTL7A, ADAMTS18, ADAP2, ADGRE3, ADGRE5, ADGRG2, AGO2, AHRR, AIFM2, AKR1C1, ALDH3A1, ALG1, ANAPC2, ANG, ANKRD44, ANO5, ANO9, AP4S1, AP5S1, APH1A, APOB, ARC,
ARHGAP24, ARL14EPL, ATP4A, ATP5F1D, ATP6V1G2, AVL9, AVP, B3GNT4, BACE1, BAHCC1, BAP1, BAX, BCHE, BCL2L15, BMP1, BRCC3, BRD3, BRICD5, BTBD17, BTBD19, C16orf86, C19orf38, C1QTNF9, C2, C2orf81,
C7orf57, C9orf153, CALB1, CAPN14, CCDC146, CCDC87, CCL2, CCR9, CD37, CD38, CD48, CDC20B, CDC50B, CEL, CFAP92, CHAD, CHMP6, CHRNA9, CIST1, CLCF1, CLCNKB, CLEC3A, CLTRN, CNNM1, CNTN6,
COA1, COPZ2, CPT1B, CPTP, CRHBP, CSTL1, CXCL1, CYGB, CYP2E1, CYP7B1, DDX53, DENND2D, DGCR6, DGKG, DIO1, DLK2, DNAAF3, DOK1, DPH1, DRC3, DRP2, DSCAM, DYNLL1, EBF3, EFCC1,
EFHB, ENDOU, EPS8L2, EQTN, ESCO1, ETV2, ETV7, FA2H, FAM187B, FAM240A, FAM24B, FAM3B, FAM53A, FANK1, FGF8, FITM2, FRAS1, FUT4, FYB2, FZD9, GDF6, GGH, GHRL, GJC3, GLIPR1,
GPR75, GRAMD1C, GSTT2, GTF3A, H2AC8, H4C12, H4C16, HARS2, HBQ1, HCRT, HES2, HEY1, HIGD1C, HKDC1, HSD17B2, HTRA4, HYAL4, ICOSLG, IFIH1, IKZF5, IL17B, IL1A, IMPDH1, IMPG1, INAFM1,
IQCM, IRAK2, ITGB3, ITIH4, JARID2, KCNJ12, KCNK13, KLHL6, LCA5L, LCN2, LDHAL6B, LENG9, LGR6, LINGO3, LRRC63, LYG2, LYVE1, MAPKAP1, MAST1, MCOLN2, MDFIC2, METTL27, MPZL2, MRGBP, MRPS5,
MSC, MT1M, MUSK, MVK, MXI1, MYO7A, MYRIP, NCMAP, NHLH1, NOBOX, NOP58, NRBP2, NRSN2, NTF4, NTMT2, NUDCD3, ODAD4, OR2L2, OR52P1, OR56A3, OR6A2, ORMDL1, OVGP1, OXGR1, PACSIN1,
PAPPA2, PAQR6, PARD6A, PAX5, PCDH19, PCDHB3, PCDHB9, PCDHGA7, PCGF6, PCP4L1, PDILT, PHYHIP, PI4K2B, PLEKHN1, PLSCR2, POLR1H, POLR2G, POMP, POU3F2, POU5F1, PPME1, PRB4, PRH1-TAS2R14, PRH2, PRND,
PROK2, PRR18, PRR22, PSMB4, PTH2R, PTPRB, PVRIG, RAB27B, RAB3IL1, RAP1GAP, RASGRP3, RASSF9, RBM34, RBM39, RBM46, RECQL4, RNF128, RNF224, RNF34, RNFT1, RORC, RPL7, RPRD1A, RPS14, RPS27A,
RRH, RSPH6A, RTP1, RUNDC3A, SCIN, SCN3B, SDR42E2, SEPTIN7, SHOX, SIK1, SLC12A5, SLC16A6, SLC1A2, SLC25A18, SLC46A3, SLC4A9, SLC5A2, SLITRK3, SMCO2, SMIM41, SNX21, SNX22, SORBS1, SPATA22, SPDYE8,
SPINK4, SPOCD1, SPTLC3, STAR, TAGLN2, TEKTIP1, TIGD3, TLCD2, TLR2, TMEM268, TMEM59L, TNFRSF11B, TOR4A, TPI1, TPP1, TPPP, TRAM1L1, TRIM3, TRNAU1AP, TRPA1, UGT2B7, UPB1, USP16, UTP3, VDR,
VEGFD, VPS37D, WAS, WDFY2, WDR49, WDR6, WIPF3, ZFP92, ZNF17, ZNF256, ZNF485, ZNF526, ZNF600, ZNF74, ZNF772, ZSCAN22
